# MCF7 ROSCOVITINE 10UM 24H

Organism: Homo sapiens
Source: Enrichr library Sciplex Drug Perturbation Signatures 2025
Set type: genes differentially expressed after treatment with a drug or compound
Resource: https://jaspar.elixir.no/

Up-regulated or higher (500):
NEMF, KRT8, MTCH2, ANXA2, POLR1B, NOL11, IGF1R, NINL, SMAD3, NPEPPS, BCL2L13, SATB2, SEC11A, VPS53, ENSA, PPP1R10, CAPN2, PARD6B, DDX46, GSPT1, NUFIP2, MARCHF10, H2BC5, RNPS1, TAF7,
KMT2C, SPTAN1, YPEL2, ECI1, MGRN1, NPLOC4, ERRFI1, OLA1, ABCC1, NCKAP1, EIF2AK2, UBE2D2, KPNA6, MTDH, LITAF, RAD51C, PRPF6, SLC30A5, POLR3C, FUT8, NFX1, MYOF, NMD3, SLC7A2, GATA3,
NUDT19, PAWR, MXD1, SYAP1, PSME4, NRP1, GPR107, WDR59, ZKSCAN1, GPRC5A, NFAT5, SUPT16H, H2BC15, EIF3E, ATP2B4, MIDEAS, MRC2, ETFA, SEPTIN6, USP34, TIAM2, ARL3, UBQLN1, PTK2, PRR12,
XPO1, NUP153, ESR1, ATF7IP2, YME1L1, AFF4, TBC1D9, OXR1, ST3GAL1, KNTC1, ZNF786, RINT1, SLC3A2, PMS2, CAMSAP2, WBP4, GOLM2, KATNIP, NT5C2, CKAP2, TFRC, MARCHF6, GULP1, SEC31A, KDM5B,
PARP14, LUC7L, ITGB5, GSK3B, ARFGEF2, JAK1, MYH14, IPO7, AMBRA1, PRKAR1A, AEBP2, NCOR2, SINHCAF, TPM1, XPNPEP3, GDNF, EAPP, GDI2, CDC42BPB, ATXN7, SPRED2, CHKA, VMP1, ABHD2, ATP1A4,
DYNC1H1, RNF4, PPP1R13L, TRPM7, CEACAM6, TATDN1, ZNFX1, DCDC2, NUP107, LSR, ESCO1, KRIT1, ACBD3, ACTR2, STK38, NOP58, PI4KB, FZR1, UBE2Q2, ZZEF1, RAB22A, TEX2, RHOD, POLG2, SDC4,
PDE4C, LPCAT1, DAAM1, HNRNPC, RAB10, ARSG, COQ10B, LDAH, YWHAZ, PCNX2, EEF2K, MYO1B, SLC25A2, KRT15, PROSER2, EML2, IFRD1, XPO6, KRT18, SYCP2, IFI6, ACACA, GRHL2, BRIP1, NQO1,
YEATS2, CCDC170, FAF1, BAZ1A, SLC19A2, SEC24A, MYO1E, CLIP1, TUBA1C, MYO5C, QRICH1, MLPH, ATP5MG, RPS6KB1, POLR2A, SKIL, CCAR1, KRT80, ZNF627, SLC16A6, ANO6, MSH2, WDR37, VTI1A, ZMYM5,
PRCC, YIPF4, IGBP1, TYW1, TTC19, VASP, PUM1, HERC4, EIF2AK3, CEMIP2, MED12, MIA3, ANAPC5, NVL, IREB2, TRIM66, FBXO28, PIP5K1A, EIF2S1, SMARCA4, CHEK2, LARP4, GCH1, ACAP2, NSD2,
TPD52L1, STX12, NAA15, EP400, AHCYL1, TOP2A, PPM1D, PRAG1, MFSD8, LPP, FNBP4, ZNF292, NCOA4, PNPT1, BMPR2, PRKRIP1, LZIC, SUCO, APTX, RIOK1, EEIG1, JPT1, KLHL12, BCL7A, TMEM44,
ZRANB3, SMC5, PSMA5, RBM23, SCARB1, MACC1, SFXN2, PPP2R3C, RMND5B, RNFT1, HSF1, PKN2, GDF15, RDX, GTPBP4, DTNA, CREBZF, DSTN, SLC27A2, ZNF398, PPP4R3A, MYL12A, SETD5, MAML1, CDC42SE1,
MCCC2, YWHAG, ASH1L, IST1, INPP4B, ZBTB35, RAB5A, PTPRA, ARCN1, RFWD3, WASHC5, SGPP1, SLC22A15, ZMYND8, ATOSA, RNF216, PATJ, RARS1, CSDE1, UBE2H, NBEAL1, ELOF1, SERINC1, DDX56, GSN,
DHX32, CDC27, HM13, R3HDM1, TRIM37, EIF4G3, DNAJC7, TSLIG1, SRP54, TOP6BL, TSC22D2, UBE3C, FAM133B, RCC1, BICRAL, POM121C, RHPN2, TMOD3, PALS1, UBE2D3, SNX6, CAMK1D, PIEZO1, PDPK1, FBXW8,
STAU1, DSCAM, TSEN2, ACTN4, UQCC5, TGFB2, GTF2A1, PUS7, ITGAV, APPBP2, REV3L, NAA25, GOLPH3L, ACBD5, TMEM192, PRUNE1, PPHLN1, MDN1, SFSWAP, TARS2, CEP95, RAD23A, GREB1L, APOLD1, TRPC4AP,
UFL1, ASAP1, OGDH, ZNF217, ECE1, HP1BP3, CELSR2, MRPS11, LRIG1, GART, ERGIC1, TLK2, GLO1, UTP20, ZFP64, PLOD3, ZNF638, GRB2, SLC39A10, PA2G4, NDUFAF6, CLNS1A, IQCN, KMT2D, NAV1,
SEPTIN9, AZIN1, TASP1, PRR14L, FAM174B, KPNA2, TEX14, SPG7, PRRC2B, RBMX, RBM25, PARP9, ATP6V1A, DDX50, SCFD2, SPTSSB, KIF1B, CLU, CYRIB, USP36, PKIB, AREG, SF3B3, SOS2, DFFA,
SLC25A24, STX3, ABHD18, UGDH, HELZ, BCL2L1, SHTN1, RANBP10, CFAP97D1, HSPA4, TUBD1, WIPF1, RNF213, PAPSS2, ANKFY1, METTL2A, TJP1, TP53, BAZ1B, RNASE1, PGR, ARIH1, NXNL2, TRA2A, NT5DC3,
HECTD4, DOP1B, ASAP2, KDM4C, SEC16A, HIPK1, MAVS, DDB1, TPD52, PIK3CB, DNAAF9, CCDC47, SRPK1, TBK1, RAB11FIP1, TASOR2, TXNRD1, USP8, CCT4, DHX57, ZBTB1, USP15, CENPN, DPP8, CAP1,
ITFG1, FLNA, FOXO3, RAP1B, SULF2, REV1, NEDD9, SETD7, ASCC3, UBE2N, MAP4, GLCCI1, TRRAP, VGLL4, TMEM248, JUP, SPAG9, MACF1, PCMT1, FAM168B, GEMIN5, OGA, MYH9, SPATS2L, HELZ2,
HIF1A, TBC1D9B, CSNK2A2, PFKFB3, BABAM2, MBOAT1, STAT1, LATS1, ARFGEF3, EIF3J, SAMD4A, SYTL2, RUNX1, GREB1, TNRC6A, PTPRK, ITCH, PIK3C2A, SMIM14, LIN9, FLII, TSPAN15, MARCHF7, GTF2H3, BCAS2

Down-regulated or lower (499):
ABCA12, ABL1, ABTB2, ACBD6, ACSL3, ACTG1, ADARB1, ADCY1, ADCY9, ADGRV1, AGO3, AGR2, AHNAK, AK1, AKAP13, AKAP9, ANK3, ANKS1B, AP2M1, APBB2, APRT, ARID3A, ARID5B, ARL6IP1, ARSD,
ASPM, ASTN2, ATAD2, ATF5, ATMIN, ATP11C, ATP5F1E, ATP5MF, ATRNL1, AURKAIP1, AUTS2, BASP1, BCAS3, BMP7, BPTF, BRCA1, BRI3BP, BSG, BTBD9, CADM1, CALCR, CALM2, CALR, CAMK2G, CANT1,
CAPN8, CARMIL1, CBX5, CCND1, CCNI, CCSER1, CD24, CD63, CDC42, CDV3, CEP350, CERT1, CFAP44, CHD1, CHLSN, CHST15, CHURC1, CKAP4, CLDN3, CLOCK, CLSTN2, CMIP, CNKSR3, COBLL1, COL18A1,
COL4A5, COMMD10, COPE, COX4I1, COX5B, CRADD, CREBBP, CRIP2, CRYBG1, CST3, CTCF, CTNND2, CTSD, CUL3, CUX1, CYBA, DBI, DCAF7, DDOST, DDTL, DEPTOR, DHCR7, DIDO1, DNAH14, DNAJC1,
DPYD, DSPP, DST, EDA, EEF1A1, EEF1A2, EEF2, EHBP1, EHMT1, EID1, EIF1, EIF3I, ELAPOR1, ELOVL6, ELP2, EMCN, EMP2, ENO1, ENOSF1, ENOX2, ENPP1, EPHA4, EPHA6, ERBB4, FAM120A,
FAM168A, FAM193B, FASN, FBXW11, FBXW7, FDPS, FGD4, FGF13, FHIP1A, FLNB, FOXP1, FRMD5, FRS2, FTH1, FTSJ3, FXYD3, GABPB2, GALNT6, GAPDH, GFRA1, GLG1, GNA12, GNAS, GNGT1, GPAA1,
GPATCH8, GPC6, GPD2, GPR137, GPR137C, GRN, GSE1, H1-10, H2AJ, H2AZ1, H3-3B, H4C3, HACD2, HCFC1, HDGF, HDGFL3, HDLBP, HECW2, HIP1, HIVEP3, HLA-E, HLTF, HMCN1, HNRNPA1, HNRNPA2B1,
HNRNPD, HNRNPU, HS3ST3A1, HSP90B1, HSPA5, HUWE1, IGFBP5, INSIG1, IQANK1, IQGAP1, IRF2BPL, ITM2B, ITPRID2, IVD, JARID2, JMJD1C, KAT6B, KAZN, KDM6A, KNL1, KRT19, KSR2, KTN1, KYNU, LAMP2,
LCOR, LDLR, LDOC1, LGALS12, LGALS3, LLGL2, LMAN2, LMBR1, LOC112694756, LRP10, LRP1B, LY6E, LYPD3, LYPD6B, MACROD1, MACROD2, MAGI3, MALRD1, MAN1A1, MAP3K2, MAPK1IP1L, MARCHF1, MAST4, MBNL3, MBTD1,
MCC, MCM4, MECOM, MECP2, MED13, MED13L, MEPCE, METTL16, MGAT5, MKI67, MLLT3, MMP16, MON2, MRPL13, MSI2, MTSS1, MUC1, MVD, MYL6, MYO5A, MYO9A, NACC1, NALF1, NCAM2, NCKAP5,
NCOA1, NCOA2, NCOA3, NDUFS6, NEBL, NECAB1, NFATC2IP, NHP2, NHS, NHSL1, NOS1AP, NPAS3, NPC2, NR2F2, NRCAM, NRG3, NUCKS1, NUMA1, OAZ1, OPA3, OS9, OSBPL10, PABPC1, PARD3B, PBX1,
PBX3, PCDH7, PCLO, PCNT, PCSK6, PDS5B, PHB2, PHC3, PICALM, PIP4K2A, PITPNC1, PKM, PKP4, PLCB4, PLEC, PLEKHA6, PLXDC2, PMEPA1, POLE2, POTEF, PPDPF, PPIB, PPP1CA, PPP1R21, PPP3CA,
PPP4R3B, PRDX5, PRKAR1B, PRKCA, PRKCE, PRLR, PRR11, PTBP1, PTBP3, PTMA, PTMS, PTPRJ, PTPRN2, PUF60, RABEP1, RABGAP1L, RACK1, RAD51B, RALGAPA1, RANBP17, RASAL2, RBBP6, RBM3, RCOR1, RERE,
RFX7, RGS6, RNF150, RNF24, ROCK1, RPL10A, RPL11, RPL12, RPL13A, RPL15, RPL18, RPL19, RPL21, RPL23, RPL23A, RPL26, RPL27A, RPL28, RPL29, RPL3, RPL30, RPL32, RPL35, RPL35A, RPL36,
RPL37, RPL37A, RPL38, RPL4, RPL7A, RPL8, RPLP0, RPLP1, RPLP2, RPS10, RPS11, RPS14, RPS17, RPS18, RPS19, RPS2, RPS21, RPS24, RPS25, RPS27, RPS27A, RPS28, RPS29, RPS3, RPS4X,
RPS5, RPS6, RPS7, RPS8, RPS9, RPSA, RSBN1L, RSF1, RSL24D1, RTN3, RTN4RL1, S100A10, SAMD1, SASH1, SCAI, SCD, SCUBE2, SDK1, SELENOS, SEMA3C, SERINC5, SERPINA3, SF3B2, SFMBT2, SFPQ,
SGCG, SH3BGRL, SHANK2, SHISA9, SIDT1, SIL1, SIPA1L1, SIPA1L3, SLC12A9, SLC1A5, SLC24A3, SLC25A5, SLC38A1, SLC39A6, SLC4A10, SLC7A1, SLC9A7, SLTM, SMC4, SMYD3, SNF8, SNRPA, SNRPB, SNX29, SON,
SPIDR, SQLE, SRPK2, SRSF4, SSR4, ST6GALNAC2, STK24, STT3B, SYNE2, TAF3, TANC2, TAPBP, TAX1BP1, TBC1D5, TBCD, TBL1X, TBL1XR1, TCF7L2, TENM3, TFF1, TGOLN2, THRB, THSD4, TIAM1, TKT,
TM7SF2, TMEM135, TMEM150C, TMEM178B, TMEM64, TMSB10, TMSB4X, TMTC2, TNRC18, TOP2B, TOPBP1, TPI1, TPM4, TPT1, TRERF1, TRIM28, TRIM56, TRIO, TRMT2B, TSC22D1, TTC28, TTC3, TUBA1B, TUBB, TUBB4B,
TUG1, TXNIP, UBC, UBE2E2, UBTF, USP25, UTRN, VAPB, VEGFB, VPS13B, VPS72, WBP11, WDR20, WWOX, XBP1, XIAP, ZBTB7A, ZDHHC20, ZDHHC24, ZFP36L2, ZFR, ZMYM4, ZNF652, ZSWIM5
